Gene list: SMAD4
Organism: Homo sapiens
Source: Harmonizome dataset CM4AI KOLF21J CRISPRi Gene Perturbation Atlas
Set type: gene perturbation
Association: gene-gene perturbation associations by differential expression of gene A following perturbation of gene B
Measurement: gene expression by RNA-seq
SMAD family member 4. This gene encodes a member of the Smad family of signal transduction proteins. Smad proteins are phosphorylated and activated by transmembrane serine-threonine receptor kinases in response to TGF-beta signaling. The product of this gene forms homomeric complexes and heteromeric complexes with other activated Smad proteins, which then accumulate in the nucleus and regulate the transcription of target genes. This protein binds to DNA and recognizes an 8-bp palindromic sequence (GTCTAGAC) called the Smad-binding element (SBE). The Smad proteins are subject to complex regulation by post-translational modifications. Mutations or deletions in this gene have been shown to result in pancreatic cancer, juvenile polyposis syndrome, and hereditary hemorrhagic telangiectasia syndrome. [provided by RefSeq, Oct 2009] (NCBI Entrez Gene Database, 4089)

Increased expression (235):
CD19 IDI2 MAGEA12 XKR3 OR7D2 S100B PIK3C2G RSPH14 OVOL3 OR2A12 TMEM74B NUTM2G SCN2B CD177 PCDHB4 APOBEC3A FRG2C FAM216B NLRP3 C2CD2L OPTC CFAP276 OTOA TMEM176B SLC30A2
SSMEM1 RSPO3 RSPO1 NMUR1 STAP1 PAX2 FFAR4 MC4R CYP2E1 SCIN PDYN MSX2 PDIA2 TRIM10 LRRC55 MPP4 SPACA1 LRRC61 TTLL8 HBZ TREML4 KCNE4 LBX2 FOXO3B LCN12
S100A1 GNAT3 ADAMTSL5 SP7 HCRTR2 PECAM1 PBOV1 C2orf78 LGI1 TMA7B RHCG SRGN C9orf43 SPMAP1 ASB4 C10orf53 UGT2B7 ABCA8 DYNAP CLDN16 SPMIP1 MYMK LY6L TUBB8B MEIOSIN
CFAP141 AJM1 DEPP1 SELP ZNF71 CDK5R2 TBX5 SLC9A3 SYCP2 MS4A6E TSSK4 FER1L6 LHCGR SIX2 CD5 EGFLAM CTRC LIPJ CCDC13 SLC9A4 APOBEC4 MIA ULBP2 SLC22A25 ANXA13
OR51B5 CCR6 MAGEB2 DUXB CYP17A1 HS3ST6 WFDC8 TDRD10 PKDREJ AKNAD1 C16orf78 PSKH2 OR52K1 MUC15 LYL1 KAZALD1 S100Z TIGIT GFI1B CTAGE15 GPR12 DQX1 RESP18 AQP8 CRYBB3
CLRN2 TEX19 PPP1R14C PFN4 ORM2 NYX SERPINB8 GOLGA8O GOLGA8T GALNTL5 SIDT1 PHOX2A PPAT SH2D1A KLK12 CATIP EGR2 TBX1 PTHLH SI TP63 PRSS37 NT5C1B ART1 TBC1D26
MMEL1 PPP1R3G SDSL TMPRSS13 CARNS1 PEAR1 ADGRF5 ANKRD2 RFC3 TRPM2 LAMP5 RAB7B MYOZ2 NLRP6 NPR3 FXYD4 DBH OR8H1 OR56B4 CIDEC VPREB3 DMBT1 FKBP4 NFKBIL1 STXBP4
WASF3 NLGN1 LARGE1 N4BP2L1 RGMB TIA1 GIPC2 COL26A1 ROBO3 TMEM168 SIT1 TMEM158 PARD3 PGAP6 C3orf38 PCDHGB6 LRRC26 GHITM IDO1 KAT2B LDLR ADAMTS2 RAVER2 TMSB4X ZCCHC8
FAM149B1 HGH1 EXD1 INHBE S100A2 ABCA12 ZNF404 IRF7 RIMS2 KASH5 AMPH PARVB DAW1 KIAA1328 CSE1L PHYHD1 PKP2 ZNF768 ADRA2A PPP1R16A PLXDC2 CTNND2 ZFP91 EXOSC6 ZDHHC3
FRYL CTSV FOS CR1 HMGN2 TENM3 SYT13 CCDC200 HMOX1 FAM229B

Decreased expression (119):
CSPG4 KLHDC8B CARMIL3 NME8 RNF112 OR2A14 CD86 CPB2 TMC3 DCHS1 C5orf47 ACSM1 ALOX15B CLPSL1 TRAF3IP3 ANXA1 SHISA7 BAAT NDRG1 TMPRSS11F AGTR1 BATF3 NXPH4 GFRA3 TNNI1
FOXN4 UCP3 PAX3 SLC39A5 FAM221B MYEOV SMIM22 H3-7 CABCOCO1 MATCAP2 CCDC175 CCDC159 SDS PCDHA13 SMIM41 JSRP1 ANKLE1 GPC6 PLPPR3 MTNR1A GPC4 LRRC39 LAMC3 IL6R C13orf42
TMEM50A XBP1 CALD1 INSC PRICKLE3 NCAPG2 UAP1L1 MRPS33 ASIC2 SBF1 COX8A SMAD4 EPHA8 TMEM106C NEK5 RAC3 NRN1L GABRG2 ITPRIPL2 TNIP2 DEPDC7 ZNF285 SELENOW FAM81A PANK2
SYT9 ECHDC1 MRPL57 ATG101 SRF SNTB1 ARNT2 CDH12 TMEM126A NUDCD1 ITGB5 UTP3 ZNF582 ICAM1 TTLL12 DDX24 CNIH3 SLC45A4 COX10 ZFP14 MYSM1 PUS7L BID NME2 CAMLG
NECTIN2 CPSF3 MGAT4C NEK7 ORC2 PCSK1 LASP1NB PLD5 SMAD7 MOSPD1 ARPC1A PPARG HPSE2 RGS3 BIRC5 RPL10 TPT1 DCTN3 CCNI
